# Type 2 diabetes mellitus C0011860 mouse GSE2899 sample 299

Organism: Mus musculus
Source: Enrichr library Disease Perturbations from GEO
Set type: genes differentially expressed in disease samples or models against controls
Resource: http://www.ncbi.nlm.nih.gov/geo/

Up-regulated or higher (355):
1810009J06Rik, 2610524H06Rik, Abcc8, Acly, Actg1, Adh1, Adprh, Akr1a1, Aldh1a3, Aldob, Anapc5, Ank, Anxa6, Ap3d1, Ap3s1, Hap1, Apof, Aqp4, Arf1, Arf4, Arfgap3, Arpc2, Arpc3, Arxes2, Asah1,
Atp5if1, Atp6v0c, B4galt3, Bag1, BC004004, Bhlhe40, Bscl2, C1qa, Calm1, Camk2b, Ccng1, Cd164, Cd24a, Cd63, Cd81, Cd99, Cdc42se2, Cdk14, Cdk2ap1, Cdkn1a, Chchd10, Chmp6, Chpf, Chrnd, Clptm1,
Clptm1l, Clu, Cnpy2, Copa, Copb1, Cope, Copz2, Coro1c, Cox16, Cox17, Cox5b, Cox6a1, Cpox, Creg1, Creld2, Ctsz, Dad1, Ddb1, Ddc, Ddit4, Ddost, Degs1, Dhrs7, Dmbt1, Dnajc9,
Dpm3, Dstn, Dusp1, Dync1h1, Dynll1, Dynlt1a, Edem1, Edem2, Edf1, Eef1a2, Eid1, Eif1, Eif3g, Eif4g3, Eif5, Ell2, Elob, Eng, Eno1b, Enpp2, Erp44, Fdft1, Fkbp11, Fkbp1a, Fkbp2,
Fkbp4, Fkbp9, Fos, Gapdh, Gc, Gcgr, Rgs16, Gdf10, Gdi2, Glmp, Glns-ps1, Glrx3, Gm5801, Gm7334, Gnai2, Gng5, Gns, Gorasp2, Gpi1, Gsk3a, Gstm5, Gstp1, Gucy2c, H13, H2-D1,
H2-K1, H2-Q7, H3c3, H3f3b, Hax1, Hcfc1r1, Hdlbp, Herpud1, Hmgcs1, Hmgn2-ps1, Cpd, Hopx, Hpn, Hras, Hsp90aa1, Hspa5, Hspa8, Hsph1, Dap, Ier2, Irak1, Isg20, Itfg1, Itm2b, Itm2c, Bri3,
Jagn1, Jun, Junb, Kcnk1, Kctd12, Kdelr3, Klf10, Krt7, Lamp1, Laptm4a, Lgals3bp, Lhx9, Lpin1, Lrrc58, Lrrc59, Ly6e, Lypla2, Man1a, Man2a1, Manf, MARC2, Mcfd2, Mef2d, Mettl9, Mia2,
Mia3, Mien1, Mlec, Mogs, Mrfap1, Mrps12, Msmo1, Msx3, Mt1, Mt2, Mup2, Myh9, Myl12b, Naxe, Ndfip1, Ndufa11, Ndufa3, Ndufab1, Ndufb5, Nedd4, Nisch, Nnt, Noct, Npc2, Npdc1,
Npepl1, Nucb1, Nutf2, Oaz1-ps, Ormdl3, Osbp, Ostc, Pabpc1, Pcbd2, Pcbp1, Pdhb, Pdia3, Pdia4, Pkm, Pla2g12a, Pld2, Pld3, Polr2l, Ppp1r14b, Ppp2r5a, Ppp2r5c, Prpf8, Prss1, Prss1l, Psma3,
Psma7, Ptma, Ptp4a1, Pttg1ip, Qdpr, RAB1, Rac1, Rad21, Rbbp7, Rcan3, Reep5, Reg1, Reg2, Reg3b, Rer1, Retreg1, Rexo2, Rhob, Cck, Rnasek, Rnaset2a, Rnf10, Rnf11, Rpl28, Rpl36,
Rpl37, Rplp1, Rpn1, Rpn2, Rps10, Rps11, Rps5, Rrbp1, Rsph3b, Rsrp1, S100a11, Sar1a, Saraf, Scarb2, Scd2, Scg3, Sec11a, Sec13, Sec31a, Sec61a1, Sec61b, Selenos, Serinc3, Sfxn1, Spp1,
Shisa5, Skic8, Slc1a4, Slc25a39, Slc37a4, Slc38a10, Slc39a7, Slc3a2, Slc50a1, Slc72a1, Smdt1, Smim14, Smim48, Snx3, Sparcl1, Spcs2, Spi1, Spink1, Spint1, Spock2, Sqle, Sqstm1, Srsf2, Sst, Stim1,
Stt3b, Stub1, Stx5a, Stxbp1, Suclg1, Syt5, Taf10, Tbrg1, Tcn2, Tex261, Thrsp, Timm23, Tle5, Tm9sf2, Tmco1, Tmed10, Tmem160, Tmem165, Tmem176a, Tmem176b, Tmem59, Tmsb10, Tnk2, Trim28, Trir,
Tsc22d1, Tspan3, Tspan7, Tuba1a, Tuba1b, Tuba1c, Txn1, Txnl4a, Uba5, Ube2r2, Ube2v1, Ubl3, Ubl5, Ubr4, Uqcrh, Uqcrq, Uso1, Vcp, Vil1, Vkorc1, Vti1b, Wfs1, Wnt4, Wnt8a, Yju2,
Ywhag, Zc3h3, Zg16, Zmat3

Down-regulated or lower (245):
Aaas Abcb10 Abcc5 Adam15 Ager AI506816 Amy1 Amy2a4 Amy2a5 Anpep Anxa4 Anxa5 Ap1s1 Ap5s1 Arf5 Arhgap39 Ascc1 Ascl2 Atox1 Atp6v0e2 Atp6v1d Bag2 Banp Brap C5ar1
Calm2 Cant1 Ccr8 Cd14 Cd93 Cdc42 Cdkn2c Ceacam1 Cel Cela1 Cela2a Chga Chmp5 Cib2 Clec4a2 Clps Coa3 Cox7b Cox7c Cpe Cplx2 Cpq Cpsf7 Cst3 Gip
Ctrb1 Cyb5r3 Cybb Ddx6 Defb1 Dnaaf10 Dnajb5 Dnajc8 Dync1i1 Eef1a1 Eif2a Eif3m Eif4a2 Elf4 Elovl5 Enam Ero1b Fcer2a Fh1 Fkbp1b Foxd2 Fscn1 G6pc2 Gabarap Gabbr1
Gabrg2 Galr3 Gamt Gcg Gltp Gm10221 Gm15772 Gm4983 Gm6570 Gm7426 Gnas Gnl1 Gpr50 Grb7 Grin2c H1f0 H1f2 H2ac6 H2af-ps2 H2bc4 H3f3a Hadh Higd1a Hsp90b1 Hspbp1
Htt Iapp Igdcc3 Igkv4-55 Igsf8 Il1r1 Ins2 Irf5 Ist1 Jund Klhl7 Krt6b Krt86 Krtap3-1 Krtap5-1 Laptm5 Llgl1 LOC100044627 LOC100503923 LOC674800 Lrrfip2 Ltk Ly6c1 Ly6g Magea7-ps
Mapk7 Mbl2 Mcm4 Mcpt1 Mcrs1 Med27 Mesp1 Mmp14 Mob2 Mt3 Myoz1 Necap2 Neurod2 Nnmt Nomo1 Npm1 Nrbp1 Nrep Numa1 Or13j1 Oxt P2ry2 Pcsk1 Pcsk2 Pfdn5
Pkp4 Pnrc2 Pofut2 Pola2 Pold4 Polr2a Ppia Ppp2r2b Ppp6r3 Ppy Prkacb Prom1 Prpf38a Prss2 Prss29 Prss3b Psme2b Ptprcap Resp18 Rgs2 Rgs3 Rnase4 Rnf141 Rnf208 Rnf225
Rnf26 Rpl10 Rpl10a Rpl18 Rpl19 Rpl21 Rpl22l1 Rpl3 Rpl34 Rpl37a Rpl41 Rpl5 Rpl6 Rps13 Rps16-ps2 Rps18-ps6 Rps2 Rps23 Rps24 Rps27rt Rps28 Rps3 Rps3a1 Rps6 Rps7
Rpsa-ps10 Saa4 Scg2 Scg5 Scoc Sdc3 Selenot Serpind1 Sf3a2 Sh2d2a Slc25a20 Slc2a2 Slc39a1 Slc6a18 Slc7a2 Slc9a1 Smad6 Smcp Smoc1 Snap47 Sprr1b Spryd4 Stmn2 Stom Strn4
Stx2 Sumo1 Sytl4 Tef Tlx2 Tmem129 Tmem70 Tmsb4x Tpt1 Traf2 Try10 Try5 Txnrd3 Ubb Usf2 Vax2 Wnt1 Yipf3 Zap70 Zfp954

Study: GSE2899
